Organism: Homo sapiens
Source: Enrichr library HDSigDB Human 2021
Set type: gene signatures collected for Huntington's disease research
Resource: https://www.hdinhd.org/

Genes (1002):
SLC44A5, ARL4C, KCNB2, DISP2, SLITRK3, ADCY1, ASXL3, BEND6, PKNOX2, GABBR2, NDNF, GRIP1, CPNE4, PHYHIP, CDK5R1, TRIM67, PLPPR4, TH, PLCH1, GDAP1, FXYD6, MIAT, GAS7, TMEM130, ATL1,
SLC6A1, CPNE7, LRP11, NAPB, FRAS1, ARHGAP44, FRRS1L, RND3, SYN1, CNIH3, YWHAG, CXXC4, PPP2R2B, SLC16A14, MAGEL2, MACROD2, KCNH7, ATP1A3, RGS6, BASP1, RIMBP2, TMEM35A, PRUNE2, PLCXD2, L1CAM,
TRPC4, CAP2, SLITRK5, PNMA8A, NSF, GFOD1, PTPN5, SMIM17, MAP6, AMER3, ERBB4, AK5, SNX10, PREPL, CYRIA, JAKMIP3, ADAM22, EPHA10, NPTXR, FAM241B, NDRG4, NXPH1, FBXL16, NDST3, UNC5A,
RASGRP1, HS6ST2, TENM3, CNTNAP4, CNTNAP5, STMN2, NKRF, LRRC3B, B3GALT1, RPP25, TENM1, MINAR1, IQSEC3, GALNT13, RAB3B, TCEAL5, PRKCE, FAIM2, SLC16A7, KLHL13, CDH7, RASGRF1, ZC2HC1A, NRXN3, ST8SIA3,
VIP, CEND1, GSPT2, SOX11, MDGA2, NUDT11, USP29, GDA, SYT16, SLC32A1, NELL1, SCAI, CD24, DDX25, SRRM3, CNRIP1, RAB6B, HECW1, BCAT1, MEF2C, OSBPL6, RASGRF2, CPEB3, FLRT2, CLSTN2,
UCHL1, PPM1E, SLIT1, PTPRT, KCNV1, ENO2, CHRNB2, KCND3, KIAA1549L, SP9, NUDT10, SSTR2, SLC2A3, CDS1, FRMD3, CX3CL1, CEP170B, RTN1, TAGLN3, KCNMB2, HSPA4L, LGI2, CACNA1D, ICA1, CADM3,
SLC10A4, DPYSL5, FHOD3, SCN3A, PLD5, DPYSL3, THSD7B, MAP9, ABLIM3, SV2B, RGS7BP, GRIK1, RBMS3, SERPINI1, DUSP14, TRIM9, USP13, CRYM, MAPT, KCNIP1, KCTD16, LANCL3, GRM7, TBC1D9, SYNDIG1L,
PCSK1, SRSF12, CAMK4, CNTN5, ATP2B3, ATP2B1, TUB, GABRA1, GALNT17, NR2F2, PCDHAC2, RNF150, SORBS2, PPARGC1A, NYAP2, TACR1, ENTPD3, JPH3, OLFM1, CHD5, NPTX2, GNG2, SLC4A8, MCTP1, MDH1,
GABRG2, FUT9, ANK3, PGM2L1, DCC, GABRA5, LHFPL5, ELAVL2, WIPF3, CNR1, CAMKV, NMNAT2, CCK, SMIM18, TTC3, DNAJC6, ZNF804A, SP8, KIF5A, PTPN3, SYT13, OLFM3, AHI1, GPR83, SLC9A6,
PAM, HTR5A, FBXO41, GABRB3, SORCS3, PLA2G4E, LRRC7, SEPTIN6, KCNA3, ADCY2, ZCCHC18, ASIC2, STX1B, SMIM13, TMEM25, PTCHD1, PLXNA4, RGS8, RYR2, SV2A, FOXG1, XK, SERTM1, CHN1, RUSC1,
TMEM132B, AMY2B, SNURF, RIT2, PTPRR, PCSK2, CDKL2, MAP1B, PLEKHA6, CHGA, BEND4, UNC5D, SLC24A3, RPS6KA6, SUSD4, EEF1A2, LRCH2, SCG5, SHISA9, CXADR, USP11, GRPR, HS6ST3, ELAVL3, NAP1L5,
KCNQ5, ANKRD34A, UNC80, EDIL3, CACNB4, EPHB6, SNAP25, NRG3, FABP3, AKAP6, KCNJ6, CALB1, ZNF804B, MEG3, MBLAC2, GAD2, RIC3, NIPSNAP1, COL19A1, SNHG11, SLC17A7, LDB2, DPP6, TMEM200A, PDYN,
CAMK1G, ATCAY, PROX1, KCTD8, LMO3, FGF12, AMY1C, HCN1, BSN, NOS1AP, CHGB, ZNF711, ADD2, CSRNP3, INSYN2A, NETO2, MICAL2, SYNPR, VGF, LSAMP, ATP8A2, EPHA7, LAMP5, NPAS4, CYP46A1,
ABCC8, NRXN1, FXYD6P3, KSR2, GLRB, DKK3, SYN3, DGKG, IDS, CADPS, RNF112, HTR3A, RSPO3, AFF2, SNTG1, ERICH3, CPLX2, KIF21A, COL25A1, SNRPN, ENC1, RAB9B, TENM4, CDH13, ZNF385B,
RCAN2, NEGR1, PCDH8, PYGO1, CACNA1B, CCN3, DIRAS2, TMTC1, KIAA0319, TMEM178A, SLC22A17, BHLHE22, DAB1, REEP1, GPRIN1, IGSF3, RYR3, NEUROD6, TAC1, KIF5C, SYT6, ADAM23, SLC24A2, CGN, SYT14,
MYO16, OXR1, SNCB, KCNA4, CYB561, B3GALNT1, GALNTL6, TMEM196, FRMPD3, SCN1A, ADCYAP1, NBEA, GRIA2, CCDC136, CHRM3, PDE2A, GRIA1, PDE1B, GPRASP2, PGAP4, BMP3, EML5, AJAP1, ARPP21, DIRAS1,
JPH4, KCNQ3, MAGEE1, ELOVL4, MLIP, CALN1, REPS2, CACNB2, HTR2C, TRPC5, SEMA3A, TRMT9B, STXBP1, CACNG3, B4GALNT1, HPCAL4, AMPH, CNTN3, CFAP69, RAB27B, NEFM, PEG3, CDH18, VWC2, CPNE5,
PLPPR5, BEX2, CLVS1, TRPC6, PTPRN, RBFOX1, SYT1, LRATD1, GABRG3, CDKL5, PFN2, SLIT2, GRM2, ATP2B2, B3GALT2, LRRTM4, SHISA6, CDK14, BAG4, MICU3, ANGPT1, UNC79, LHX6, RRAGD, TUFT1,
TRO, KCNB1, SYNGR1, GOLGA7B, RXFP1, PRKAA2, HS3ST5, TRHDE, IL1RAPL1, SNAP91, CNTN4, TMX4, GRIN3A, DCLK1, ADARB1, FGF13, KIT, GABRB1, SPOCK3, TSPAN13, COL11A1, DLG2, VASH2, EPHA3, NAP1L2,
PRLHR, NDRG3, RNF157, SPHKAP, MAPK10, HDGFL3, FNBP1L, CCSAP, XKR4, DNM1, SLC4A10, CRMP1, RBFOX2, DLX2, SST, KCNT2, CKMT1B, PGBD5, SYNGR3, UNC13A, FAM78B, BCL11A, PENK, SCN2B, VWC2L,
NT5DC3, SIDT1, KRT222, RBM24, TTC9, DGKB, MPPED1, TMEM178B, UBE2V2, THY1, ZMAT4, PRRG3, ARMCX5-GPRASP2, OPRK1, SS18L1, HOMER2, TRIM66, ST8SIA5, NCALD, VAMP2, SAMD12, SULT4A1, ABAT, RAB15, RAB3A,
LRRTM2, KCNMA1, GPR137C, ARMCX4, SLC8A3, PPP3CB, ARHGAP20, SH3BGRL2, CALB2, CNNM1, RASD2, MGAT4C, WASF1, YWHAH, SRGAP3, FGF14, TUBB2A, TRANK1, TSPYL4, PNCK, KCNIP4, EPHA5, SPRN, PCP4, SLC2A13,
MAP2, NRSN2, VAT1L, TIPE3, CAMTA1, ABCA5, HRK, SLITRK4, SLC38A1, PCDH18, GUCY1A2, FSTL5, RAB11FIP4, MAP7D2, BMERB1, SCN8A, SLC35F1, LRRTM3, NALCN, ACHE, WSCD2, STMN3, SCN3B, EFNA5, SEMA4F,
HTR2A, TMEM151B, MLLT11, SLC41A2, THRB, SHISA7, SPOCK1, GALNT14, RGS17, RIPOR2, ZWINT, PCLO, NECAP1, PNMA2, DLG3, CALY, LIN7A, KCNC1, GRIK2, JAKMIP1, KCNAB3, AKAP5, HDAC9, SYBU, ELAPOR1,
ZCCHC12, NWD2, HCN4, ZNF536, PDP1, ANKS1B, RIMS1, SSX2IP, NHS, PLXNC1, LYSMD4, CERS6, PKIA, BEX4, GRIN2B, DCX, DZANK1, SH3GL2, AMY1B, INPP5F, SHANK2, SYT17, NPY2R, PLCB4, CAMK2B,
CIT, NXPH2, ELAVL4, MAL2, FSTL4, ANKRD55, SLITRK1, CELF4, SEZ6L, KCNJ9, TMEM169, FRMPD4, ANO3, SLC2A14, STMN1, FAM110B, VSNL1, FGF9, PACSIN1, NPY1R, SGTB, RGS7, RUNX1T1, RUNDC3B, CACNA2D2,
CACNA1A, PRKAR2B, CHRM2, KLHL1, CNTNAP3, B4GALT6, AP3B2, GPM6A, MYT1L, PPFIA2, TBR1, GPR158, CXCL14, GNG3, FAM169A, KCNQ2, HMGCLL1, CPNE6, SYT5, TBC1D30, CAMK2A, PPP2R2C, AAK1, GDAP1L1, ARX,
SLC6A17, KCNS2, SEZ6, DAPK1, PAQR9, GNB5, NPTX1, CACNG2, CDH8, CRH, TIAM2, ATRNL1, ZNF483, HPRT1, STK32B, DOCK3, PPFIA4, TUBB3, IGF1, SGIP1, NRSN1, CNTNAP3B, PTH2R, GABRA2, FBXL2,
GABRA4, DYNC1I1, BRINP1, CLSTN3, SYT4, UBE2QL1, RASGEF1A, OSBPL3, CHL1, CELSR3, SRRM4, IGFBP5, ARMCX1, NOS1, MME, KALRN, JAKMIP2, THSD7A, DLX5, ITGA8, NETO1, FBXW7, SLC12A5, CBLN4, SLC25A14,
LGI1, WDR17, TENM2, ANO5, ARK2C, CNTNAP2, RALYL, MYO5A, ADRA1A, GRIP2, SLC7A14, NCDN, SEPTIN3, GPRIN3, AMY2A, GPR149, KCNH1, FNDC9, LYPD6B, AMIGO1, ME3, TUBA4A, NAP1L3, MTUS2, KCNN2,
CSMD1, STRBP, DGKE, OPCML, EPHA6, ENPP5, DLX1, HECW2, PRKAR1B, NDN, IPCEF1, STXBP5L, SEZ6L2, CACNG5, SYN2, HAPLN1, ADCY8, KIAA1217, NDST4, DLGAP1, KHDRBS2, CACNA1C, CDH10, AP1S2, HSPA12A,
DPYSL4, KCNIP2, GPR12, CD200, MARCHF4, GRM5, SLC35F3, OCIAD2, SEL1L3, MAP3K9, SMARCA1, CALM3, CLIP3, GOT1, KCNT1, PLCB1, GUCY1B1, SCN7A, KCNAB1, PTHLH, SYT7, FAM81A, ACTL6B, NTRK3, PAK3,
CACNA1E, LRRTM1, PRMT8, NECAB1, CELF5, KHDRBS3, PNOC, PAK1, CNTNAP3C, TRIM37, ARHGAP36, LHFPL4, GNAI1, GPR22, CELF6, CACNA2D3, CSMD3, ZDBF2, SLC5A7, WDR47, TMEM59L, GRIN2A, NHLH2, AP3M2, NRN1,
CNKSR2, CDH9, RBFOX3, VLDLR, KIFAP3, ICA1L, CDH12, TAFA2, VSTM2A, CBLN2, SLC6A15, SOBP, ASTN1, GABRA3, TOX3, FNDC5, ATP1B1, CRHBP, PTCHD4, ERC2, TUSC3, DUSP26, CA10, GNG4, DMTN,
RIMS2, ST6GALNAC5, TAC3, BICD1, KCND2, CELF3, ROBO2, ZBTB16, SVOP, KIAA0513, KCNJ3, CLSTN1, OXCT1, GNAL, GRIN1, ACOT7, KIF3A, KCNAB2, CYFIP2, GRIA4, FAT3, RSPO2, DNER, MMP16, SLC4A3,
GRM1, DOK6, SNCA, NELL2, SLC25A4, SCRN1, GPR176, SYP, CCDC184, SCG2, LRFN5, ITGBL1, CREG2, NREP, GRM8, SLC17A6, GAP43, RPH3A, SORCS1, BDNF, MAGEE2, RESP18, CKMT1A, ROBO1, EPHA4,
ARNT2, ATP6V1G2, HMGB3, LANCL1, SEMA3C, RGS4, GPRASP1, PITPNM3, AGBL4, TMEM63C, GREM2, AFF3, ST8SIA2, LINGO2, SIAH3, SV2C, BCL11B, KLHL29, CACNA2D1, PARM1, SCN9A, PPARGC1B, PDE1A, MARK1, NEFL,
MRAP2, PCP4L1, LMTK2, COCH, DLX6, ADARB2, LONRF2, GPR26, GFRA2, ANKRD45, MID2, SYTL5, ANK1, SGSM1, NPY, TP73, LMO7, GAD1, BEX1, INA, RIMS3, SLC25A12, FAM135B, DSCAM, DRP2,
RTN3, ASNS, NOL4, CNTN1, DNM3, HOOK1, SDK2, RELN, SH2D5, PTPRN2, FLRT3, PCDH11X, MTMR7, PNMA8B, PCDH11Y, HPCA, PALM2AKAP2, CPLX1, NLGN1, GARNL3, CRACD, CELSR2, DACH2, SLC17A8, ATP6V1A,
AMY1A, GRIA3, KLC1, RGMB, LRRC4C, SLC35F4, KCNC2, PDE10A, CDR1, DPP10, KCNK1, CYP4X1, ELMOD1, PLCXD3, STEAP2, FAXC, YPEL4, PLEKHA5, GABRB2, RAB3C, SCN2A, GLRA2, CCSER1, CLVS2, PRKCB,
MAPK8IP2, NRIP3

Gene set: Top Neuron-Enriched Genes In Humans And Mice PMID29892006
Study: PMID:29892006
